# CRCGN017_MCF10A.TP53.M_24H:A07

Organism: Homo sapiens
Source: Harmonizome dataset Carcinogenome Chemical Perturbation Carcinogenicity Signatures
Set type: small molecule perturbation
Association: gene-small molecule perturbation associations by differential expression of gene following small molecule perturbation
Measurement: gene expression by L1000 assay

acetohexamide 100.71 um perturbation at 24 h in MCF10A.TP53.M (Carcinogenome)

Increased expression (167):
CCP110, ABCC5, E2F2, EAPP, TSEN2, GPC1, ARID5B, AGR2, SNAP25, ZMIZ1, SLC37A4, ADGRE5, DPH2, COMP, SRP54, CDK7, CRMP1, NSG2, ACTL6B, OLFM1, MBIP, TBX2, GALR3, RUNDC3A, NR4A1,
LCN1, NECTIN4, MEPE, AIRIM, LYN, NOL3, STMN2, SLC5A2, GNG3, B3GNT4, WDR4, CEBPD, ARSF, RBFOX1, CHRNG, ACSM2A, RPH3A, SLC6A3, SPTSSA, ATP13A3, TAGLN3, CD4, GTF2B, RGS7, ALOX12,
KCNJ16, GABRA1, ARID4A, ACAN, AOPEP, SGSH, NOS1AP, SEZ6L, PPP1R3C, FFAR2, PRH1, NEFM, NEUROD2, CEND1, LILRA6, SNCB, ASCL1, THUMPD1, MPPED1, GNRH2, DMBT1, UNKL, MAGEF1, SYN1, CAPN10,
KCNJ6, RBP3, NUP153, TXNL4B, AP3B2, HEYL, KLF15, SEC24B, HOXC5, SMNDC1, COL11A2, SLC16A8, BDNF, PRDM12, TRPV4, CHRM4, TMA16, LDAF1, BRINP2, PAX9, PTPRN, DBH, PAX1, MTMR3, GABRG2,
PLCB4, GNG4, ATP1A3, PAEP, MATN1, CACNG2, ALX4, SNX4, RECQL, REEP2, NLRP1, NGF, CNN1, TVP23B, ASPHD1, TMEM43, PGP, STATH, ELF2, CNTFR, NEUROG1, CHRM3, ZSCAN2, ASH1L, CCNE2,
EIF2B5, CHRNA2, MYT1L, CAMK2B, FNBP4, HAUS7, SPI1, COXFA4L2, NFRKB, BAZ1A, SMAD9, CDK5R2, TGM3, HSPB8, TLE6, CALCA, HARS1, AASDHPPT, SMN2, JPH2, GHSR, PSPN, KIF26B, NKX2-1, C1D,
IKZF4, RAX, TUBA3E, STEAP3, PIWIL2, ELAVL4, DAGLA, CEMP1, GRAMD4, EVC, INA, SMUG1, RPF1, TRAPPC4, CHRNB2, SMPD4, FGF6

Decreased expression (86):
- MRPS16 (mitochondrial ribosomal protein S16)
- CCDC86 (coiled-coil domain containing 86)
- SLC5A6 (solute carrier family 5 member 6)
- KRT14 (keratin 14)
- TCTN1 (tectonic family member 1)
- PUF60 (poly(U) binding splicing factor 60)
- HMG20B (high mobility group 20B)
- PCCB (propionyl-CoA carboxylase subunit beta)
- ASCC1 (activating signal cointegrator 1 complex subunit 1)
- SCRIB (scribble planar cell polarity protein)
- MSMO1 (methylsterol monooxygenase 1)
- PLCG2 (phospholipase C gamma 2)
- FLNB (filamin B)
- ANXA2 (annexin A2)
- CHODL (chondrolectin)
- PMVK (phosphomevalonate kinase)
- SORBS3 (sorbin and SH3 domain containing 3)
- SDF2L1 (stromal cell derived factor 2 like 1)
- GPAA1 (glycosylphosphatidylinositol anchor attachment 1)
- MSN (moesin)
- PPP3CB (protein phosphatase 3 catalytic subunit beta)
- HADHB (hydroxyacyl-CoA dehydrogenase trifunctional multienzyme complex subunit beta)
- NDUFV1 (NADH:ubiquinone oxidoreductase core subunit V1)
- ACP6 (acid phosphatase 6, lysophosphatidic)
- PARN (poly(A)-specific ribonuclease)
- TMPRSS3 (transmembrane serine protease 3)
- ARL2 (ARF like GTPase 2)
- PIH1D1 (PIH1 domain containing 1)
- SYNM (synemin)
- DNAJC9 (DnaJ heat shock protein family (Hsp40) member C9)
- CLIP4 (CAP-Gly domain containing linker protein family member 4)
- ARAP2 (ArfGAP with RhoGAP domain, ankyrin repeat and PH domain 2)
- NELFE (negative elongation factor complex member E)
- GPM6B (glycoprotein M6B)
- NES (nestin)
- PDIA6 (protein disulfide isomerase family A member 6)
- SNX24 (sorting nexin 24)
- PPP1R13L (protein phosphatase 1 regulatory subunit 13 like)
- ABCA8 (ATP binding cassette subfamily A member 8)
- TMEM254 (transmembrane protein 254)
- MICU1 (mitochondrial calcium uptake 1)
- BHLHE41 (basic helix-loop-helix family member e41)
- MAP3K8 (mitogen-activated protein kinase kinase kinase 8)
- NDUFAF3 (NADH:ubiquinone oxidoreductase complex assembly factor 3)
- HSD17B8 (hydroxysteroid 17-beta dehydrogenase 8)
- SLC17A5 (solute carrier family 17 member 5)
- SSR3 (signal sequence receptor subunit 3)
- SLCO1C1 (solute carrier organic anion transporter family member 1C1)
- PLAAT3 (phospholipase A and acyltransferase 3)
- DHRS3 (dehydrogenase/reductase 3)
- SMAD2 (SMAD family member 2)
- EPB41L4B (erythrocyte membrane protein band 4.1 like 4B)
- POLR2L (RNA polymerase II, I and III subunit L)
- BABAM2 (BRISC and BRCA1 A complex member 2)
- PLIN1 (perilipin 1)
- INTS6 (integrator complex subunit 6)
- KLK5 (kallikrein related peptidase 5)
- USP18 (ubiquitin specific peptidase 18)
- DAD1 (defender against cell death 1)
- ADIPOQ (adiponectin, C1Q and collagen domain containing)
- COX8A (cytochrome c oxidase subunit 8A)
- ANG (angiogenin)
- UGT2B17 (UDP glucuronosyltransferase family 2 member B17)
- POP5 (POP5 ribonuclease P/MRP subunit)
- PREB (prolactin regulatory element binding)
- AGBL5 (AGBL carboxypeptidase 5)
- ATRAID (all-trans retinoic acid induced differentiation factor)
- KLRC4-KLRK1 (KLRC4-KLRK1 readthrough)
- NDUFS2 (NADH:ubiquinone oxidoreductase core subunit S2)
- RHOF (ras homolog family member F, filopodia associated)
- TMEM214 (transmembrane protein 214)
- ERMP1 (endoplasmic reticulum metallopeptidase 1)
- P2RX4 (purinergic receptor P2X 4)
- AURKB (aurora kinase B)
- GPX4 (glutathione peroxidase 4)
- TRAPPC6A (trafficking protein particle complex subunit 6A)
- IL32 (interleukin 32)
- HTRA2 (HtrA serine peptidase 2)
- CHI3L2 (chitinase 3 like 2)
- ADA (adenosine deaminase)
- FAM114A2 (family with sequence similarity 114 member A2)
- PHF11 (PHD finger protein 11)
- FBXW4 (F-box and WD repeat domain containing 4)
- PHF20L1 (PHD finger protein 20 like 1)
- VPS26A (VPS26 retromer complex component A)
- MVP (major vault protein)
